Gene set: CPC013 PC3 24H-s1216-10.0
Species: Homo sapiens
Database: Enrichr library LINCS L1000 Chem Pert
Set type: genes differentially expressed after treatment with a drug or compound
Resource: https://clue.io/

Up-regulated or higher (41):
PNLIPRP2, IFNGR1, KLHL22, IL17RC, ARHGAP19, TAF1D, ADRA2A, CACNA1I, HNRNPA3, ALDH3A2, APOA1, ATOSB, ZFAND5, IQCH, CAPN10, MRPL24, CEP72, HUNK, ABCC6, L1CAM, LOX, LDLRAP1, NPAS1, ADARB1, WSB1,
PPAN, ACKR4, PRAMEF11, RTN3, TBC1D1, COCH, RBM42, EPS15, NPR2, SHTN1, NOX4, KIR2DS3, CALU, RENBP, FAM234B, IBTK

Down-regulated or lower (86):
EEF1D, CNOT4, HADH, ACAT1, SESN1, BSPRY, RTL10, HDAC6, BECN1, ALDH4A1, CCN2, HOXD10, CCND3, CLEC4M, APOC1, COL19A1, CALM1, ETFA, STAT3, CD84, FOXA2, HSPH1, CTNND1, AHNAK, ARPP19,
C2, ESRRA, CA4, MAP3K4, FBXL6, APOBR, HEMK1, CEP83, ABCA6, CCDC33, DEGS1, SKIC2, KAT6A, PARP1, CCHCR1, HEBP1, SLC25A14, TMCO1, FGFR2, HLF, ELF5, BBS4, SCP2, MAPKAPK2, FTCD,
RXYLT1, C2CD2, ATP6V1D, GRIN2C, DNAI2, C3, HS3ST1, TSPAN3, CCL5, JMJD6, TNFRSF21, C1GALT1, C8A, CSTF2T, ASB4, CDC25B, AURKA, CLN5, CEBPE, FGF20, INPP1, IGHM, ZNF862, CTSD, ARIH2,
APBB2, ABCA5, AKR1C1, BTC, NALF2, BNIP3L, HAND2, ABHD17A, HLTF, CCDC40, DHX9
